Organism: Homo sapiens
Source: Enrichr library Old CMAP
Set type: genes differentially expressed after treatment with a drug or compound
Resource: http://www.broadinstitute.org/cmap/

Up-regulated or higher (100):
- ZNF143 (zinc finger protein 143)
- TRIM38 (tripartite motif containing 38)
- CRK (CRK proto-oncogene, adaptor protein)
- HBEGF (heparin binding EGF like growth factor)
- SMURF1 (SMAD specific E3 ubiquitin protein ligase 1)
- GABPB1 (GA binding protein transcription factor subunit beta 1)
- BTBD18 (BTB domain containing 18)
- LAMP1 (lysosome associated membrane protein 1)
- ZNF609 (zinc finger protein 609)
- ZNF335 (zinc finger protein 335)
- NFKBIA (NFKB inhibitor alpha)
- ZC3H12A (zinc finger CCCH-type containing 12A)
- NFYA (nuclear transcription factor Y subunit alpha)
- KRT10 (keratin 10)
- SIK3 (SIK family kinase 3)
- POU2F1 (POU class 2 homeobox 1)
- CLEC4A (C-type lectin domain family 4 member A)
- NFKBIE (NFKB inhibitor epsilon)
- SMIM7 (small integral membrane protein 7)
- CREM (cAMP responsive element modulator)
- BIRC3 (baculoviral IAP repeat containing 3)
- TXNIP (thioredoxin interacting protein)
- FASTKD2 (FASTK mitochondrial RNA regulator 2)
- TOB2 (transducer of ERBB2, 2)
- AREG (amphiregulin)
- PPP1R15A (protein phosphatase 1 regulatory subunit 15A)
- ZNF430 (zinc finger protein 430)
- ZFAND6 (zinc finger AN1-type containing 6)
- TENT5C (terminal nucleotidyltransferase 5C)
- GEM (GTP binding protein overexpressed in skeletal muscle)
- G0S2 (G0/G1 switch 2)
- PMAIP1 (phorbol-12-myristate-13-acetate-induced protein 1)
- NR4A1 (nuclear receptor subfamily 4 group A member 1)
- YRDC (yrdC N6-threonylcarbamoyltransferase domain containing)
- LONRF3 (LON peptidase N-terminal domain and ring finger 3)
- IL1A (interleukin 1 alpha)
- ID3 (inhibitor of DNA binding 3)
- BIN3-IT1 (BIN3 intronic transcript 1)
- VCPIP1 (valosin containing protein interacting protein 1)
- ZBTB40 (zinc finger and BTB domain containing 40)
- RELB (RELB proto-oncogene, NF-kB subunit)
- HNRNPD (heterogeneous nuclear ribonucleoprotein D)
- EGR3 (early growth response 3)
- IL1B (interleukin 1 beta)
- TSC22D2 (TSC22 domain family member 2)
- SFPQ (splicing factor proline and glutamine rich)
- OVGP1 (oviductal glycoprotein 1)
- FOSB (FosB proto-oncogene, AP-1 transcription factor subunit)
- TNFAIP6 (TNF alpha induced protein 6)
- STK17B (serine/threonine kinase 17b)
- BTN2A1 (butyrophilin subfamily 2 member A1)
- PDE4B (phosphodiesterase 4B)
- CCL4 (C-C motif chemokine ligand 4)
- PTGS2 (prostaglandin-endoperoxide synthase 2)
- NUP58 (nucleoporin 58)
- FOS (Fos proto-oncogene, AP-1 transcription factor subunit)
- STAM (signal transducing adaptor molecule)
- EGR1 (early growth response 1)
- NR4A3 (nuclear receptor subfamily 4 group A member 3)
- TIPARP (TCDD inducible poly(ADP-ribose) polymerase)
- HLA-F (major histocompatibility complex, class I, F)
- PSPC1 (paraspeckle component 1)
- SPRY4 (sprouty RTK signaling antagonist 4)
- REL (REL proto-oncogene, NF-kB subunit)
- UBAP1 (ubiquitin associated protein 1)
- FLCN (folliculin)
- MTF1 (metal regulatory transcription factor 1)
- GPATCH2 (G-patch domain containing 2)
- OGA (O-GlcNAcase)
- RBM15 (RNA binding motif protein 15)
- PPM1E (protein phosphatase, Mg2+/Mn2+ dependent 1E)
- BTG2 (BTG anti-proliferation factor 2)
- THAP3 (THAP domain containing 3)
- FCAR (Fc alpha receptor)
- CXCL2 (C-X-C motif chemokine ligand 2)
- CXCL3 (C-X-C motif chemokine ligand 3)
- PTX3 (pentraxin 3)
- KLHL24 (kelch like family member 24)
- IP6K2 (inositol hexakisphosphate kinase 2)
- N4BP2L2 (NEDD4 binding protein 2 like 2)
- ATF7IP (activating transcription factor 7 interacting protein)
- SMC4 (structural maintenance of chromosomes 4)
- DDX3X (DEAD-box helicase 3 X-linked)
- MLC1 (modulator of VRAC current 1)
- NR4A2 (nuclear receptor subfamily 4 group A member 2)
- ARFGEF2 (ARF guanine nucleotide exchange factor 2)
- RPA4 (replication protein A4)
- TNFAIP3 (TNF alpha induced protein 3)
- CNOT4 (CCR4-NOT transcription complex subunit 4)
- RUNX1 (RUNX family transcription factor 1)
- SKIL (SKI like proto-oncogene)
- NFKB2 (nuclear factor kappa B subunit 2)
- MICOS10P1 (MICOS10 pseudogene 1)
- RSRC2 (arginine and serine rich coiled-coil 2)
- THBS1 (thrombospondin 1)
- SAT1 (spermidine/spermine N1-acetyltransferase 1)
- ARID5B (AT-rich interaction domain 5B)
- CCL20 (C-C motif chemokine ligand 20)
- EED (embryonic ectoderm development)
- FBRS (fibrosin)

Down-regulated or lower (100):
- PLEKHA2 (pleckstrin homology domain containing A2)
- CBR1 (carbonyl reductase 1)
- GPALPP1 (GPALPP motifs containing 1)
- PRR3 (proline rich 3)
- HECTD3 (HECT domain E3 ubiquitin protein ligase 3)
- OXSM (3-oxoacyl-ACP synthase, mitochondrial)
- FANCL (FA complementation group L)
- ADM (adrenomedullin)
- XPA (XPA, DNA damage recognition and repair factor)
- USP20 (ubiquitin specific peptidase 20)
- TIMM9 (translocase of inner mitochondrial membrane 9)
- RHOBTB1 (Rho related BTB domain containing 1)
- DHRS1 (dehydrogenase/reductase 1)
- PRIM1 (DNA primase subunit 1)
- MRPL58 (mitochondrial ribosomal protein L58)
- TSEN2 (tRNA splicing endonuclease subunit 2)
- RPP40 (ribonuclease P/MRP subunit p40)
- POP1 (POP1 ribonuclease P/MRP subunit)
- DYRK3 (dual specificity tyrosine phosphorylation regulated kinase 3)
- NFE2 (nuclear factor, erythroid 2)
- AKTIP (AKT interacting protein)
- ZNF302 (zinc finger protein 302)
- PALB2 (partner and localizer of BRCA2)
- WT1-AS (WT1 antisense RNA)
- ZNF529 (zinc finger protein 529)
- RGS13 (regulator of G protein signaling 13)
- CCNA1 (cyclin A1)
- C9orf40 (chromosome 9 open reading frame 40)
- PLEKHO1 (pleckstrin homology domain containing O1)
- ZNF33B (zinc finger protein 33B)
- LXN (latexin)
- STARD7 (StAR related lipid transfer domain containing 7)
- IFT46 (intraflagellar transport 46)
- RFXAP (regulatory factor X associated protein)
- FPGT (fucose-1-phosphate guanylyltransferase)
- RDH14 (retinol dehydrogenase 14)
- LSM14B (LSM family member 14B)
- TRIB3 (tribbles pseudokinase 3)
- NOD1 (nucleotide binding oligomerization domain containing 1)
- TMEM186 (transmembrane protein 186)
- NPIPB3 (nuclear pore complex interacting protein family member B3)
- PIK3C2B (phosphatidylinositol-4-phosphate 3-kinase catalytic subunit type 2 beta)
- CX3CR1 (C-X3-C motif chemokine receptor 1)
- RHOBTB2 (Rho related BTB domain containing 2)
- INAVA (innate immunity activator)
- PAAF1 (proteasomal ATPase associated factor 1)
- JRKL (JRK like)
- DPY19L2P2 (DPY19L2 pseudogene 2)
- ZNF248 (zinc finger protein 248)
- POLR1E (RNA polymerase I subunit E)
- RSAD1 (radical S-adenosyl methionine domain containing 1)
- MGAT1 (alpha-1,3-mannosyl-glycoprotein 2-beta-N-acetylglucosaminyltransferase)
- GPRC5C (G protein-coupled receptor class C group 5 member C)
- ARMCX5 (armadillo repeat containing X-linked 5)
- FANCF (FA complementation group F)
- EEF2KMT (eukaryotic elongation factor 2 lysine methyltransferase)
- WDR5B (WD repeat domain 5B)
- ZBED8 (zinc finger BED-type containing 8)
- C9ORF38
- FHL3 (four and a half LIM domains 3)
- NUDT6 (nudix hydrolase 6)
- KBTBD11 (kelch repeat and BTB domain containing 11)
- PSMG1 (proteasome assembly chaperone 1)
- CCL2 (C-C motif chemokine ligand 2)
- CCNE2 (cyclin E2)
- PRDM13 (PR/SET domain 13)
- DHRS7B (dehydrogenase/reductase 7B)
- TGM5 (transglutaminase 5)
- POGK (pogo transposable element derived with KRAB domain)
- GEMIN4 (gem nuclear organelle associated protein 4)
- MYC (MYC proto-oncogene, bHLH transcription factor)
- MINPP1 (multiple inositol-polyphosphate phosphatase 1)
- MCM3AP-AS1 (MCM3AP antisense RNA 1)
- RRS1 (regulator of ribosome synthesis 1)
- TMEM62 (transmembrane protein 62)
- CBFA2T3 (CBFA2/RUNX1 partner transcriptional co-repressor 3)
- LIAS (lipoic acid synthetase)
- ERCC6L (ERCC excision repair 6 like DNA helicase)
- GTF2I (general transcription factor IIi)
- GLRX (glutaredoxin)
- MRPL17 (mitochondrial ribosomal protein L17)
- SETD6 (SET domain containing 6, protein lysine methyltransferase)
- MAT2A (methionine adenosyltransferase 2A)
- UBL4A (ubiquitin like 4A)
- MKKS (MKKS centrosomal shuttling protein)
- LINC00339 (long independently transcribed non-coding RNA 339)
- RIOX2 (ribosomal oxygenase 2)
- PEX12 (peroxisomal biogenesis factor 12)
- SLITRK5 (SLIT and NTRK like family member 5)
- DCLRE1A (DNA cross-link repair 1A)
- MYBL1 (MYB proto-oncogene like 1)
- WDR3 (WD repeat domain 3)
- MARCHF8
- ZNF7 (zinc finger protein 7)
- EIF2B3 (eukaryotic translation initiation factor 2B subunit gamma)
- DET1 (DET1 partner of COP1 E3 ubiquitin ligase)
- CHAC1 (ChaC glutathione specific gamma-glutamylcyclotransferase 1)
- TMEM177 (transmembrane protein 177)
- PAGR1 (PAXIP1 associated glutamate rich protein 1)
- MANSC1 (MANSC domain containing 1)

Set: lanatoside C-2193
